# BRD-K78126613_MENADIONE_A549_6.0_h_10.0_um

Organism: Homo sapiens
Source: Harmonizome dataset LINCS L1000 CMAP Signatures of Differentially Expressed Genes for Small Molecules
Set type: small molecule perturbation
Association: gene-small molecule associations by differential expression of gene following small molecule perturbation
Measurement: gene expression by L1000 assay

Increased expression (32):
- PTGS2 (prostaglandin-endoperoxide synthase 2)
- IGFBP2 (insulin like growth factor binding protein 2)
- CCL18 (C-C motif chemokine ligand 18)
- PMAIP1 (phorbol-12-myristate-13-acetate-induced protein 1)
- TIPARP (TCDD inducible poly(ADP-ribose) polymerase)
- FAS (Fas cell surface death receptor)
- XBP1 (X-box binding protein 1)
- DDIT4 (DNA damage inducible transcript 4)
- TXNIP (thioredoxin interacting protein)
- COMP (cartilage oligomeric matrix protein)
- AREG (amphiregulin)
- GLUL (glutamate-ammonia ligase)
- CYP1B1 (cytochrome P450 family 1 subfamily B member 1)
- RBP4 (retinol binding protein 4)
- HBB (hemoglobin subunit beta)
- TSC22D3 (TSC22 domain family member 3)
- BBX (BBX high mobility group box domain containing)
- SAT1 (spermidine/spermine N1-acetyltransferase 1)
- 1060P11.3
- RNASE1 (ribonuclease A family member 1, pancreatic)
- ADIRF (adipogenesis regulatory factor)
- CA12 (carbonic anhydrase 12)
- INPP1 (inositol polyphosphate-1-phosphatase)
- EPHX1 (epoxide hydrolase 1)
- CMAHP (cytidine monophospho-N-acetylneuraminic acid hydroxylase, pseudogene)
- TFF1 (trefoil factor 1)
- AMIGO2 (adhesion molecule with Ig like domain 2)
- CDKN1A (cyclin dependent kinase inhibitor 1A)
- CEACAM6 (CEA cell adhesion molecule 6)
- DNAJC12 (DnaJ heat shock protein family (Hsp40) member C12)
- SNHG32 (small nucleolar RNA host gene 32)
- PLAAT3 (phospholipase A and acyltransferase 3)

Decreased expression (15):
LOC100505650 ITGA6 WT1 TGFBR2 DLGAP5 EDNRB CHI3L1 LYST IGF2BP3 P3H2 IL7R LEF1 AURKA FABP7 SVIL
